# A549 M344 10UM 24H

Organism: Homo sapiens
Source: Enrichr library Sciplex Drug Perturbation Signatures 2025
Set type: genes differentially expressed after treatment with a drug or compound
Resource: https://jaspar.elixir.no/

Up-regulated or higher (500):
AAK1, ABCB9, ABL2, ABTB2, ACACA, ACAD10, ACLY, ACSBG1, ACSL3, ACSL4, ACSS2, ACTG1, ACTN4, ADIPOR2, AFF1, AFF4, AFTPH, AGTPBP1, AHNAK2, AK1, AKAP13, ALDOC, AMN1, ANKRD27, ANXA1,
AP2A1, AP2S1, AP3S1, APBB2, APLP2, AREG, ARHGAP26, ARHGAP9, ARID4A, ARIH1, ARL15, ARL6IP1, ARMC9, ASCC2, ATG4B, ATP1B1, ATP1B2, ATP2B4, ATP5F1B, ATP6AP2, ATP6V0A1, ATP6V0D1, ATP6V1A, ATP6V1D, AUTS2,
BBS9, BCAP31, BIRC3, BLTP2, BMERB1, BOLA1, BSG, BTAF1, BTBD9, BTG1, CACUL1, CALM1, CALN1, CALR, CALU, CAMKMT, CAP1, CAVIN1, CCDC148, CCDC88A, CCN1, CCN2, CCNYL1, CCSER2, CD46,
CD59, CD81, CDC42SE2, CEACAM20, CEMIP2, CEP290, CEP350, CGREF1, CHD4, CHKA, CKB, CLASRP, CLEC16A, CLPTM1, CLTA, CLTB, CLTC, CLU, COG5, COL26A1, COPB2, COX6A1, CPEB4, CPM, CRIM1,
CRK, CSNK2A2, CTR9, CTTNBP2NL, CYP4F2, CYTH3, DAAM1, DAD1, DAGLB, DCBLD2, DDIT3, DENND4A, DHCR7, DHRS2, DHX29, DHX57, DNAH12, DNAH3, DNAJA1, DNAJC1, DNER, DNM3, DOCK4, DPM1, DUSP5,
EDA, EEA1, EGFL7, EHD1, EIF2AK1, EIF5B, ELL2, ELOVL5, EML4, ENTREP2, EPB41L5, ERGIC2, EVI5, EXOC6B, EXT1, EXTL3, EZR, FAM13B, FAM222B, FASN, FBH1, FBXL2, FDFT1, FLNA, FLNB,
FOXK2, FRMD5, FRYL, FTL, GABRB3, GALNT11, GCLC, GDE1, GLS2, GMCL1, GNAI2, GNPDA1, GOLGA4, GOLGB1, GOLM2, GPRC5A, GRB2, GRN, GSK3B, GSTP1, GTF2B, H1-10, H2AC6, H2AZ2, H2BC5,
H3-3B, H4C8, HABP4, HADHA, HADHB, HECTD4, HERC1, HERC4, HIF1A, HIP1, HIVEP3, HLA-E, HLTF, HM13, HMGCR, HMGCS1, HNRNPC, HOMER1, HOMER2, HS2ST1, HSD17B11, HSP90AA1, HSP90B1, HSPA5, HYCC1,
HYCC2, ID2, IDI1, IFT88, INSIG1, IQGAP1, ITM2C, ITPR2, ITSN1, JPT1, KATNBL1, KCNAB1, KDM5B, KDM6A, KHDRBS1, KIDINS220, KIF1B, KIF3B, KLHDC10, KLHL13, KLHL28, KMT2C, KNTC1, KRT19, KTN1,
LAPTM4A, LDLR, LIMA1, LMBR1, LMTK2, LPCAT3, LPIN1, LRBA, LRG1, LTBP4, LYST, MACROD2, MAGT1, MAP2K3, MAP3K13, MAPK8, MAPRE2, MARCHF3, MARCHF6, MARK3, MED14, METAP2, MFSD11, MFSD12, MFSD8,
MICU1, MIDEAS, MKNK2, MLEC, MLF1, MLLT3, MMAB, MORF4L1, MT2A, MUSK, MYCBP2, MYH10, MYO1B, MYO9A, MYO9B, NAV2, NCAM1, NCEH1, NEDD4L, NEK1, NHERF1, NME7, NOCT, NOSIP, NPC1,
NPTN, NR6A1, NREP, NSMCE2, NUFIP2, NUP98, NXN, OAZ1, OGA, OGDH, ORC4, OS9, OSBPL8, OTUD7A, P4HB, PABPC1, PAFAH1B1, PALLD, PANK3, PARP16, PCBP3, PCLO, PCMT1, PCYOX1, PDE6D,
PEG10, PGRMC1, PHF14, PHF20L1, PHF3, PIAS1, PICALM, PIK3C2A, PIP4K2A, PIP5K1A, PITRM1, PKM, PLD3, PLEKHB2, PLEKHM3, PLIN3, PLOD2, PNPLA2, POLG2, POLR2A, POLR2L, PPARG, PPFIA1, PPM1D, PPM1E,
PPM1G, PPP1R13B, PPP1R21, PPP2R2A, PPP3CA, PRAG1, PRDX1, PRKD2, PRPSAP2, PTEN, PTGES2, PTPN1, RAB11FIP1, RAB1A, RAB3B, RAB7A, RABEP1, RABGAP1, RABGAP1L, RALGAPA2, RALY, RARB, RARS1, RB1CC1, RBBP5,
RBBP6, RBM15, RBM20, RERE, RHOA, RIOK3, RIPK1, RNASE7, RND3, RNF138, RNF216, RNF24, RNFT2, RNGTT, ROBO1, ROCK2, RORA, RPL18, RPL28, RPL3L, RPL8, RPS2, RPS5, RSU1, RTN3,
S100A6, SAMD4B, SBNO1, SCARB1, SCD, SCGB1D1, SDCCAG8, SEL1L, SELENOI, SEPTIN10, SERINC3, SERPINB1, SERPINB9, SERPINE1, SERTAD2, SFTPA2, SIRT2, SKAP2, SKIC3, SLC25A21, SLC2A13, SLC2A3, SLC35D4, SLC38A10, SLC9A1,
SLC9A7, SMYD3, SND1, SNX29, SORBS1, SORT1, SPAG9, SPATA17, SPIDR, SPTAN1, SQLE, SQSTM1, SREBF1, SRP54, SRPK2, SSBP2, SSR2, STAT1, STAT3, STAU1, STC1, STK4, STRBP, STYXL1, SUPT16H,
SYAP1, SYT1, SYT12, TAC4, TAOK3, TASP1, TBCE, TCF7L2, TCN2, TEAD1, TENM1, TEX14, TFPI2, TGM2, TIMP2, TLN2, TM7SF2, TMBIM6, TMEFF2, TMEM135, TMEM41B, TMPRSS9, TMTC2, TMTC3, TNFRSF10B,
TOM1L2, TOR1AIP2, TPI1, TPM3, TPR, TRAPPC9, TRPM7, TSC22D2, TUBA1A, TXNIP, TXNRD1, TYW1B, UACA, UBA1, UBAP2, UBB, UBE2B, UBE2H, UBN1, UBR3, UGGT1, USP25, USP32, USP33, USP49,
USP8, USP9X, VCL, VDAC2, VMP1, VPS13C, VPS53, VTI1A, WASHC4, WDR37, WIPF2, WSB1, WSCD1, XPR1, YME1L1, YWHAB, YWHAG, ZER1, ZFAND6, ZFC3H1, ZFP90, ZKSCAN1, ZNF217, ZNF367, ZSWIM6

Down-regulated or lower (500):
ABCC1, ABCC2, ABCC3, ABCC4, ABR, ACTN1, ADGRA3, ADGRG6, ADNP, AGO2, AGO3, AGR2, AHI1, AKAP12, AKR1B10, AKR1C1, AKR1C2, AKR1C3, ALDH1A1, ALDH3A1, ANK3, ANKRD44, ANLN, ANP32A, ANP32B,
ANTXR1, ANXA2, ANXA4, AOPEP, ARHGAP11B, ARHGAP24, ARHGAP42, ARHGEF28, ARID1A, ARID1B, ARID2, ASAP1, ASH1L, ASPH, ASPM, ATAD2, ATAD2B, ATE1, ATP2A2, ATRX, ATXN2, AVL9, B4GALT1, BAIAP2L1, BAZ1B,
BAZ2B, BBX, BCAS3, BCL2L1, BICC1, BICRAL, BMPR1B, BPTF, BRCA1, BRD4, BRIP1, C5, CA12, CACNA1D, CACNA2D1, CALD1, CAMK2D, CCAR1, CCND1, CD109, CD151, CD44, CDC42BPA, CDCA2, CDR2,
CENPF, CENPP, CFLAR, CHD9, CKAP4, CLIP1, CMTM4, CNOT2, CNTN1, CNTNAP3, CNTNAP3B, COL5A2, CP, CPLX2, CREBBP, CSE1L, CSGALNACT1, CTBP2, CTCF, CTPS2, CUEDC1, CUX1, CYP24A1, DAPK1, DBF4B,
DDX17, DDX56, DENND1A, DENND4C, DENND5B, DGKD, DHDDS, DHRS3, DIAPH2, DIAPH3, DLG5, DNA2, DNM1, DNMT3A, DOCK1, DOCK5, DST, DUSP16, DUSP4, ECPAS, ECT2, EDN1, EFNA5, EGLN1, EHBP1,
EHMT1, EIF2AK2, EIF4B, EIF4G2, ELMO1, ENO1, ENOSF1, EPB41L1, EPHX1, EPS8, ERC2, EVA1C, EXOC4, EYA4, FADS2, FAM107B, FANCI, FAT1, FBXL17, FBXO17, FCGBP, FGB, FHIT, FILIP1, FN1,
FNBP4, FNDC3B, FOXK1, FRK, FRMD3, GALNT15, GAPDH, GBE1, GCLM, GCNT3, GEN1, GFPT1, GLI2, GLIS3, GNAQ, GNB1, GPC6, GPHN, GPR39, GPRIN3, GPX2, GRAMD1A, GRAMD1B, GTF2I, GULP1,
HCFC1, HDAC8, HDGF, HECTD1, HGSNAT, HIPK2, HNF1A, HNRNPA2B1, HNRNPUL1, HSP90AB1, HSPA9, HUWE1, IGF1R, IGF2BP1, IGF2BP3, IGFBP4, IGSF1, ILF3, IPO9, IQGAP2, ITGB5, JADE1, JMJD1C, JUP, KANK1,
KANSL1, KAT6B, KCMF1, KDELR1, KDM3B, KIF13A, KIF14, KIF18B, KIF21A, KIFC3, KLHL5, KPNB1, KRT18, KRT7, KRT8, KRT81, KYNU, LAMB1, LARGE1, LARP1, LASP1, LGALS12, LGR4, LHFPL2, LIMCH1,
LIMD1, LITAF, LMNA, LPGAT1, LPP, LRMDA, LRP10, LRP5, LRP8, LSM14A, MACF1, MAML3, MAP1B, MAP3K20, MAP4, MAP7, MAPK6, MCM4, MCM9, MED13, MED13L, METTL16, MGST1, MISP, MKI67,
MKLN1, MLPH, MORF4L2, MPG, MPHOSPH9, MSI2, MTA3, MTCL2, MTHFD1L, MTUS1, MUC5AC, MUC5B, MYADM, MYLK, MYO10, MYO1E, MYOF, N4BP2L2, NAA25, NAMPT, NAP1L1, NCAPG2, NCOA2, NCOR1, NCOR2,
NEDD4, NF1, NFAT5, NFE2L2, NFIA, NFIB, NINL, NLN, NNMT, NPAS2, NQO1, NR3C1, NRCAM, NRG1, NRIP1, NRP1, NSD1, NSD2, NT5C2, NTN4, NUCKS1, NUP153, NUP160, OPA3, OPHN1,
OSBPL10, PA2G4, PACS1, PAPPA, PARD3, PARP4, PATJ, PCDH9, PCDHB16, PCED1B, PDE10A, PDE3A, PDE4B, PDE4D, PDE7A, PDE7B, PDE8A, PDIA3, PDIA4, PDLIM5, PDS5A, PDSS2, PDXK, PHF21A, PHGDH,
PHYKPL, PITPNC1, PLCB1, PLCB4, PLCH1, PLD5, PMEPA1, POLA1, PON2, POTEF, PPIB, PPP1R9A, PRC1, PRKCA, PRR11, PRRC2B, PSD3, PSMD14, PSMD5, PTGR1, PTK2, PTPN4, PTPRG, PTPRJ, PTPRM,
PUM2, PUM3, QSER1, RAB10, RAB11FIP3, RAB3GAP1, RARRES1, RBFOX3, RBL1, RBM39, RBM47, RBMS1, RBPMS, RFX7, RHPN2, RICTOR, RILPL1, RIN2, RNASE12, RNF213, ROCK1, RPL15, RPS19, RSPO3, RUSC2,
S100A10, S100A4, SCAF11, SCMH1, SDC1, SENP6, SEPTIN9, SETBP1, SF1, SH2D4A, SH3D19, SH3KBP1, SHANK2, SIPA1L1, SIPA1L3, SLC12A2, SLC22A3, SLC25A43, SLC35F3, SLC39A11, SLC3A2, SLC7A11, SLC7A5, SLCO3A1, SLTM,
SMAD3, SMAD6, SMARCC1, SMC4, SMIM44, SPATS2, SPATS2L, SPINT2, SPPL2A, SPTBN1, SRC, SREK1, SRSF4, ST6GAL2, STAG2, SUCLG2, SVIL, SYNE2, TACC1, TACC2, TANGO6, TAOK1, TBC1D5, TBC1D8, TBL1X,
TCF12, TET3, TFPI, TGIF1, TGOLN2, THRB, THSD4, THSD7A, TKT, TLK1, TLK2, TM4SF1, TM4SF20, TM4SF4, TMCC1, TMEM117, TMEM156, TMEM87A, TMOD3, TMPRSS4, TMSB10, TNFRSF1A, TNFSF15, TNPO1, TNPO3,
TNRC18, TNS3, TOP2A, TP53, TP63, TPM4, TPX2, TRERF1, TRIM56, TRIO, TRIP12, TSEN2, TSPAN14, TTC17, TTC28, TUBA1B, TUBB, UBA2, UBASH3B, UBE2R2, UBTF, UGDH, UNK, URI1, USP24,
USP3, USP34, USP47, UTP20, UTRN, VIM, WNK1, WWOX, WWTR1, XIAP, YAP1, YBX3, YWHAE, ZBTB20, ZBTB38, ZFHX3, ZFP64, ZMYND8, ZNF146, ZNF148, ZNF207, ZNF532, ZNF609, ZNF618, ZNF652
